Organism: Homo sapiens
Source: Enrichr library Gene Perturbations from GEO
Set type: genes differentially expressed after knockdown, knockout, mutation or overexpression of the named gene
Resource: http://www.ncbi.nlm.nih.gov/geo/

Up-regulated or higher (284):
GM10335, HIGD2A, ATP5MC3, SUCLA2, SNCA, TCEAL3, RPL35A, NSFL1C, HSPA8, KIFAP3, RPL31-PS12, RPS7, TUBA1A, RPLP1, PRNP, PARK7, LGALSL, MIF, TALDO1, GLUL, ZEB2, RPL39, PPIA, EGR1, CBX6,
UQCRB, PTMA, TMSB4X, CTSS, COX6C, PFDN6, MORF4L1, FKBP2, ARL1, PSMD14, ATP5ME, SELENOW, GSTP1, RPL19, RPL5, ATP5F1E, ESD, ARL3, SLC24A3, PQBP1, SNRNP27, EIF3F, PSMB3, RCN2, MMD,
EIF3E, THY1, 1110008F13RIK, UBC, TUBB2A, NRCAM, GNG3, MAL2, PTGES3, COX17, EID1, RPS13, COX7A2, HINT1, MYL6, GNG10, RPS16-PS2, CRYM, RPS28, RTN4, RPS3A1, ATP5PD, UQCR11, TSC22D1, KLHL2,
2310036O22RIK, CCK, UBA52, DYNLL1, RPS17, GLO1, YWHAQ, NDUFS3, SDHB, WASF1, PSMB4, CHCHD2, NDUFA2, ROMO1, RPL22L1, SOD1, HSP90AA1, SEPTIN5, VDAC1, GAA, U2AF1, NDN, MALAT1, RPL23A, PI4KA,
PDE1A, COX4I1, ATXN7L3B, STMN3, ATP5MF, NEFL, EEF1B2, NUTF2, GM10260, PFN2, PLS3, SRP14, LOC100504949, TPT1, ATP6V1D, ENO1B, LDHA, HSPD1, FOXG1, CDC123, LAMTOR5, HP1BP3, CLSTN1, GM13363, GM5805,
GM6788, DSTN, RPS15, TECR, SYN2, CSNK1A1, LAMTOR1, EFR3A, TUBB2B, GM12191, RPL38, TCEAL9, PIGQ, NELL2, STK25, SRPK2, FKBP3, JUND, COX5A, VAMP2, RHEB, ISCU, RPLP2, ZMYND8, BEX1,
GPX4, TKT, GAPDH, RPL27A, NDRG4, TBCB, MLF2, RPL15, ATP5PF, HEBP1, TUBA1B, TMED9, 2700060E02RIK, WBP11, ARL6IP4, LY6H, ANP32B, PINK1, NDUFB3, UBE2E1, HNRNPAB, HARS1, GM3601, EMC10, CMPK1,
SNRPN, ERO1A, MRPL22, UQCRC2, NEDD4, RPL17-PS9, CPNE6, NDUFB6, CPLX2, FOS, ZFP526, ITM2B, RPL36AL, LMO4, CHMP4B, CCN3, PCSK1N, KLC1, RPS27RT, MPC2, RPL24, LOC100048552, EIF5A, NDUFS6, BHLHE22,
NDUFA1, PRPF19, EMC3, PGRMC1, PCNP, RPL10A, GM1821, RAN, ATP5F1C, GM10268, DDIT4, SUB1, COX5B, DTX1, SERPINA3N, PISD-PS3, MDH2, HNRNPK, NOCT, HMGN2-PS1, PDAP1, SPARCL1, STMN1, CDC50A, LOC100503721,
CALM2, RASL10A, NAP1L5, MATR3, PSMC4, IDH3B, TMA7, NDUFC2, ATP5MK, TUSC3, NDUFC1, YWHAB, NKIRAS1, COPE, RPLP0, GM13430, HPCA, XBP1, GLRX2, RPS8, PEBP1, APLP1, CYCS, CYC1, PISD,
NGDN, ACOT7, RTN1, ATP6V1C1, GNB2, ATP5F1D, ATP6V0C, RPL34, GAP43, RPS11, OCIAD1, RPL8, SLC25A4, TSPAN13, GM5526, RPS14, POLR2K, NRP1, C1QTNF4, GM12657, CISD1, CHST1, LDHB, GUK1, LOC100045866,
NBEA, CAR11, TSPYL4, GNAI1, NSMF, HAX1, DBI, NDUFV3, WDR82

Down-regulated or lower (316):
RASGRF1 NONO 2010204K13RIK CD81 DGAT2 UBE2Z KAT6A TANC1 ARMCX3 GM8225 NUDCD3 CELSR2 WFS1 C1QBP UFSP2 PRICKLE1 CAPZA2 RNF103 NAP1L2 MAST3 STX12 TSPAN7 GM4076 PSMD2 1810026J23RIK
RABGGTB CLPTM1 PDHB ADCY2 HNRNPC GM13306 TSNAX CCL27B KCNAB1 TMEM191C PKP4 UBXN2A GNB1 SRSF5 PTPRS GOT1 SEC61A2 ARPC5L ITPR1 RAB3A USP34 PTN EGLN2 MPP3 RRAGA
CTNND2 SENP3 UQCRFS1 ERDR1 PDIA6 GM16374 CTBP1 HSPH1 HEY1 DUSP6 SORT1 ELP3 SLC25A3 CNTN1 ACKR1 ATP6V1G2 CACNA2D3 GABRB1 ZFAND6 SRP9 SUPT16 RYR1 LACTB NDUFA13 SPTBN2
SEPTIN3 CPLX1 ACTR3 GTF2B SPATS2 BC094435 2610507B11RIK B230219D22RIK CALM3 RETREG2 PITPNA SLC6A17 CLASP2 ENC1 ATP5F1A TNKS2 CAP2 GM4596 BCAT1 CUL1 HIVEP2 RNF157 TCP1 PAK1 PRDX2
MAPK1 ENO2 ETNK1 PLEKHA1 STRAP CCT6A BAG5 ARHGEF12 ARMCX2 MRFAP1 MTCH1 SEPTIN11 VDAC2 BC031181 EEF2 DNER ATP6V1A PKD2 KBTBD2 SLC22A17 PAIP2 EMC2 ATP6V1H CAB39 RPS19
SPPL3 INTS6 ATP6AP2 PLEKHB1 GTF2I GM7120 NRSN1 ATP2A2 NSG2 SERPINI1 ARL8A PCLO TTC5 PFKL RPS27A MARCHF6 YTHDF1 SEC24C HDAC5 MPRIP GM17066 SNHG11 CAMK2B NDRG2 ACTR2
HNRNPM CLK1 EEF1A1 NPTX1 STMN2 LONP1 CHGB RPL7A FADS1 POLR2M SNAP91 GLUD1 UBQLN1 ZMYND11 ABR SLC6A15 CYFIP2 YWHAH RBM3 RTCA IPO11 6330403K07RIK USP47 ST6GALNAC5 NARS1
TMCC2 TCL1B3 GNB5 NAPG ATP5F1B MAP2K1 SNAP47 SLC4A10 ANKRD46 OXR1 PPP3R1 SH3GL2 ATP11B TRIM2 CSNK1D NT5DC3 PSD3 COP1 HUNK LIN7C CELF2 SCAMP1 ACTR10 CAMKV EIF4A2
SV2A SYNRG SELENOT CTNNB1 SLC25A51 SYP CDC42SE2 GM19558 HMGCS1 DLG3 SDCBP UBR5 SEMA4F ARAP2 DDX17 EPC1 HNRNPDL ARPC5 RABGAP1L HNRNPA3 MAP4K3 NSF FAM13B ZBTB18 VCP
ATP2C1 PTP4A2 RNF145 SDHA MEG3 KIF1B BLMH TMEM41A SMAD4 GRINA 3632451O06RIK NDFIP1 BORCS5 GPM6B CCT5 PGK1 STX7 RNF111 ARHGAP5 MKRN1 EIF4G1 ANTKMT ELP2 EPS15 SSR3
DNAJA1 LARP1 PDHA1 LAPTM4A KIF21A NCKAP1 ATP6V1B2 NDUFS1 ATP6V0B SAFB RPRD1A CHORDC1 SF3B1 ATP6V0E2 RAP1GDS1 NCALD HNRNPH1 TSPAN5 ARF1 DSTYK CCDC186 MRPS33 ITM2C RAB6A LOC630855
RARS1 EIF2S3X TIPRL SRRT UBE2E2 DENND5A CCT7 FTH1 APLP2 CADPS DIP2B YIPF1 RPS3 RPS6-PS4 LPL GDI1 P4HB CAMTA2 MAP4 NUDT3 SLC25A46 TNRC6C PSMB5 PICALM RNF5
ACTR1A PURG EXD2 PLK2 BC005537 OAZ2 CRY2 DYNC1H1 CAMKK1 NETO1 PPM1B CCDC6 PLEKHB2 ZFP871 LYNX1 ARF3

Gene set: RASGRF1 KD human GSE8425 sample 314
Study: GSE8425
